# Ritonavir_SW 1088

Organism: Homo sapiens
Source: Harmonizome dataset Tahoe Therapeutics Tahoe 100M Perturbation Atlas
Set type: drug perturbation
Association: gene-drug perturbation associations by differential expression of gene following drug perturbation
Measurement: gene expression by RNA-seq

Ritonavir perturbation in SW 1088 cell line (Tahoe Therapeutics)

Increased expression (100):
- HSP90B1 (heat shock protein 90 beta family member 1)
- FTH1 (ferritin heavy chain 1)
- AKAP9 (A-kinase anchoring protein 9)
- POTEF (POTE ankyrin domain family member F)
- IL6 (interleukin 6)
- FNIP1 (folliculin interacting protein 1)
- PDIA3 (protein disulfide isomerase family A member 3)
- LRRFIP1 (LRR binding FLII interacting protein 1)
- INTS6 (integrator complex subunit 6)
- RARS1 (arginyl-tRNA synthetase 1)
- ZSWIM6 (zinc finger SWIM-type containing 6)
- PDXDC1 (pyridoxal dependent decarboxylase domain containing 1)
- RND3 (Rho family GTPase 3)
- PNPLA8 (patatin like domain 8, phospholipase A2)
- GFPT1 (glutamine--fructose-6-phosphate transaminase 1)
- CAPZA2 (capping actin protein of muscle Z-line subunit alpha 2)
- TPM3 (tropomyosin 3)
- MAGT1 (magnesium transporter 1)
- SND1 (staphylococcal nuclease and tudor domain containing 1)
- TMBIM6 (transmembrane BAX inhibitor motif containing 6)
- N4BP2L2 (NEDD4 binding protein 2 like 2)
- ITM2B (integral membrane protein 2B)
- RPS8 (ribosomal protein S8)
- HILPDA (hypoxia inducible lipid droplet associated)
- HYCC1 (hyccin PI4KA lipid kinase complex subunit 1)
- MAP3K13 (mitogen-activated protein kinase kinase kinase 13)
- UBE3C (ubiquitin protein ligase E3C)
- WTAP (WT1 associated protein)
- CDH13 (cadherin 13)
- AGO3 (argonaute RISC catalytic component 3)
- HSPA9 (heat shock protein family A (Hsp70) member 9)
- APLP2 (amyloid beta precursor like protein 2)
- JARID2 (jumonji and AT-rich interaction domain containing 2)
- MBNL2 (muscleblind like splicing regulator 2)
- KTN1 (kinectin 1)
- EGFR (epidermal growth factor receptor)
- BTG1 (BTG anti-proliferation factor 1)
- LYSMD3 (LysM domain containing 3)
- LARGE1 (LARGE xylosyl- and glucuronyltransferase 1)
- ABL2 (ABL proto-oncogene 2, non-receptor tyrosine kinase)
- HUWE1 (HECT, UBA and WWE domain containing E3 ubiquitin protein ligase 1)
- HAPSTR1 (HUWE1 associated protein modifying stress responses)
- DMXL1 (Dmx like 1)
- SMAD4 (SMAD family member 4)
- ITGAV (integrin subunit alpha V)
- NLN (neurolysin)
- MSN (moesin)
- ZYG11B (zyg-11 family member B, cell cycle regulator)
- PGM3 (phosphoglucomutase 3)
- OSBPL8 (oxysterol binding protein like 8)
- KMT2C (lysine methyltransferase 2C)
- ZFC3H1 (zinc finger C3H1-type containing)
- SEPTIN2 (septin 2)
- NUS1 (NUS1 dehydrodolichyl diphosphate synthase subunit)
- HYOU1 (hypoxia up-regulated 1)
- AUTS2 (activator of transcription and developmental regulator AUTS2)
- HIVEP2 (HIVEP zinc finger 2)
- DLC1 (DLC1 Rho GTPase activating protein)
- NUP58 (nucleoporin 58)
- CCDC138 (coiled-coil domain containing 138)
- PIK3C2A (phosphatidylinositol-4-phosphate 3-kinase catalytic subunit type 2 alpha)
- L1CAM (L1 cell adhesion molecule)
- EFHC1 (EF-hand domain containing 1)
- HDLBP (high density lipoprotein binding protein)
- SRRM2 (serine/arginine repetitive matrix 2)
- LIMA1 (LIM domain and actin binding 1)
- UBAP2 (ubiquitin associated protein 2)
- HELZ (helicase with zinc finger)
- PPP2CB (protein phosphatase 2 catalytic subunit beta)
- PPP4R2 (protein phosphatase 4 regulatory subunit 2)
- LAMB3 (laminin subunit beta 3)
- NRDC (nardilysin convertase)
- ANAPC10 (anaphase promoting complex subunit 10)
- PABPC1 (poly(A) binding protein cytoplasmic 1)
- VPS41 (VPS41 subunit of HOPS complex)
- RPL9 (ribosomal protein L9)
- UMAD1 (UBAP1-MVB12-associated (UMA) domain containing 1)
- NABP1 (nucleic acid binding protein 1)
- ARPC3 (actin related protein 2/3 complex subunit 3)
- SOD2 (superoxide dismutase 2)
- GLS2 (glutaminase 2)
- FAM193B (family with sequence similarity 193 member B)
- RALGAPB (Ral GTPase activating protein non-catalytic subunit beta)
- BRIP1 (BRCA1 interacting DNA helicase 1)
- OGDH (oxoglutarate dehydrogenase)
- TEAD1 (TEA domain transcription factor 1)
- RALGAPA1 (Ral GTPase activating protein catalytic subunit alpha 1)
- SUCO (SUN domain containing ossification factor)
- GDI2 (GDP dissociation inhibitor 2)
- TENT5A (terminal nucleotidyltransferase 5A)
- MMAB (metabolism of cobalamin associated B)
- FGFR1 (fibroblast growth factor receptor 1)
- SEC63 (SEC63 protein translocation regulator)
- KDM3B (lysine demethylase 3B)
- CMSS1 (cms1 ribosomal small subunit homolog)
- ZNF638 (zinc finger protein 638)
- IFIT2 (interferon induced protein with tetratricopeptide repeats 2)
- TBCA (tubulin folding cofactor A)
- YY1AP1 (YY1 associated protein 1)
- COG6 (component of oligomeric golgi complex 6)

Decreased expression (100):
COL6A3, MT2A, GAPDH, TMSB10, VIM, COL1A1, FN1, CALU, EXT1, COL1A2, TIMP3, AHNAK, HLA-B, CD44, PSD3, NDRG1, LOX, KAZN, ERRFI1, SERPINE1, HIP1, ANXA2, HIPK2, CYP1B1, ITGA3,
MT1X, ENO1, SERPINE2, PGK1, PRSS23, HIF1A, TFPI, GLIS3, CALD1, CAV1, ITGA2, RRBP1, IGFBP7, NAMPT, F3, TPM4, SCD, CAVIN1, PTK2, MAP4K4, GLG1, ADM, MAP1B, CALM2, PALM2AKAP2,
ARRDC3, BNIP3L, HLA-C, PTMA, ANKRD11, TPM1, CDK6, FAM13A, ADNP, GNAS, MICAL2, ITGB1, RAB31, CADM1, TMEM158, LOXL2, TM4SF1, ECE1, GNB1, RAB27A, BIRC6, CALR, RTN4, WNT5A, HPCAL1,
COL3A1, COTL1, RAI14, CANX, STK10, NRXN3, SPTBN1, MYH9, MACF1, GSE1, AGAP1, ERC2, TXNIP, EIF4A1, RLF, TPT1, WSB1, MARCKS, YWHAB, KMT2E, CD99, CBX3, PLOD2, PRRC2C, GPCPD1
